H2O2
Homo sapiens, PTMsigDB

Category: sites that change under a treatment, curated by PhosphoSitePlus

Proteins with sites that go up (18):
- SHC1 (SHC adaptor protein 1): S36 up; PMID 14749389, 17431427, 16794602
- MAPK14 (mitogen-activated protein kinase 14): T180 up; Y182 up; PMID 16885155, 18715874, 16483932, 15782121, 15958730, 19590015
- CRK (CRK proto-oncogene, adaptor protein): Y221 up; PMID 12955086, 16187300
- H2AX (H2A.X variant histone): S139 up
- TERT (telomerase reverse transcriptase): Y707 up; PMID 12808100, 18829466, 20211239
- CHEK2 (checkpoint kinase 2): T68 up; PMID 18971944, 24059746
- PRKD1 (protein kinase D1): S738 up; S742 up; Y463 up; PMID 17804414, 15226414, 15024053, 15755722, 12505989
- NFKBIA (NFKB inhibitor alpha): Y42 up; PMID 11231305, 10754328
- PRKCD (protein kinase C delta): Y313 up; PMID 17126298, 25755284
- HNRNPC (heterogeneous nuclear ribonucleoprotein C): S253 up; PMID 12564933, 15687492
- EGFR (epidermal growth factor receptor): Y1092 up; Y1197 up; PMID 12063263, 18715874, 7805884
- MAPK8 (mitogen-activated protein kinase 8): T183 up; Y185 up; PMID 15755722, 15958730, 17210579, 19590015
- PRKAA2 (protein kinase AMP-activated catalytic subunit alpha 2): T172 up; PMID 17459875, 18195011, 20538596
- ATM (ATM serine/threonine kinase): S1981 up; PMID 18431490, 18971944, 24059746, 25775545, 26344566
- PRKAA1 (protein kinase AMP-activated catalytic subunit alpha 1): T183 up; PMID 17728241, 18195011, 18431490, 18715874, 18617528
- ACACA (acetyl-CoA carboxylase alpha): S80 up; PMID 18195011, 18431490, 18715874, 23909401
- CAV1 (caveolin 1): Y14 up; PMID 12921535, 11805080, 12925753, 24632723
- TP53 (tumor protein p53): S15 up; S20 up; PMID 18272544, 18490454, 15078887, 12890678, 12959929, 11447225 and 4 more

Proteins with sites that go both ways (1):
- MAP3K5 (mitogen-activated protein kinase kinase kinase 5): S83 down; S966 down; T838 up; PMID 15782121, 19920149, 14688258, 16648474, 15755722
